Organism: Homo sapiens
Source: Enrichr library LINCS L1000 Chem Pert
Set type: genes differentially expressed after treatment with a drug or compound
Resource: https://clue.io/

Up-regulated or higher (66):
- ADARB1 (adenosine deaminase RNA specific B1)
- ALDH9A1 (aldehyde dehydrogenase 9 family member A1)
- ALDOA (aldolase, fructose-bisphosphate A)
- ALG6 (ALG6 alpha-1,3-glucosyltransferase)
- ANKRD12 (ankyrin repeat domain 12)
- AP1S1 (adaptor related protein complex 1 subunit sigma 1)
- AP3S2 (adaptor related protein complex 3 subunit sigma 2)
- APMAP (adipocyte plasma membrane associated protein)
- ARHGAP19 (Rho GTPase activating protein 19)
- ATP2B1 (ATPase plasma membrane Ca2+ transporting 1)
- ATXN10 (ataxin 10)
- BEX4 (brain expressed X-linked 4)
- C5 (complement C5)
- CASKIN2 (CASK interacting protein 2)
- CASP1 (caspase 1)
- CD81 (CD81 molecule)
- CDC14B (cell division cycle 14B)
- CGA (glycoprotein hormones, alpha polypeptide)
- CLEC1B (C-type lectin domain family 1 member B)
- CLN3 (CLN3 lysosomal/endosomal transmembrane protein, battenin)
- COCH (cochlin)
- COPS7B (COP9 signalosome subunit 7B)
- CYP2W1 (cytochrome P450 family 2 subfamily W member 1)
- DCAF11 (DDB1 and CUL4 associated factor 11)
- DVL2 (dishevelled segment polarity protein 2)
- EP300 (EP300 lysine acetyltransferase)
- FBXO9 (F-box protein 9)
- FGA (fibrinogen alpha chain)
- GNA15 (G protein subunit alpha 15)
- HEATR1 (HEAT repeat containing 1)
- HLA-DRA (major histocompatibility complex, class II, DR alpha)
- HMOX1 (heme oxygenase 1)
- HUNK (hormonally up-regulated Neu-associated kinase)
- HUS1 (HUS1 checkpoint clamp component)
- IFT74 (intraflagellar transport 74)
- IGFBP1 (insulin like growth factor binding protein 1)
- IGFBP2 (insulin like growth factor binding protein 2)
- IL22RA1 (interleukin 22 receptor subunit alpha 1)
- IMPDH1 (inosine monophosphate dehydrogenase 1)
- JMJD7 (jumonji domain containing 7)
- KCND2 (potassium voltage-gated channel subfamily D member 2)
- KLHL26 (kelch like family member 26)
- KLK13 (kallikrein related peptidase 13)
- NPAS2 (neuronal PAS domain protein 2)
- NR3C1 (nuclear receptor subfamily 3 group C member 1)
- NR4A2 (nuclear receptor subfamily 4 group A member 2)
- NR4A3 (nuclear receptor subfamily 4 group A member 3)
- NSUN6 (NOP2/Sun RNA methyltransferase 6)
- NUBP2 (NUBP iron-sulfur cluster assembly factor 2, cytosolic)
- PARD3 (par-3 family cell polarity regulator)
- PDIA6 (protein disulfide isomerase family A member 6)
- PKLR (pyruvate kinase L/R)
- PPP2R5D (protein phosphatase 2 regulatory subunit B'delta)
- PRPF18 (pre-mRNA processing factor 18)
- PTMA (prothymosin alpha)
- RFC5 (replication factor C subunit 5)
- RREB1 (ras responsive element binding protein 1)
- SHTN1 (shootin 1)
- SLC27A3 (solute carrier family 27 member 3)
- TAX1BP1 (Tax1 binding protein 1)
- TCFL5 (transcription factor like 5)
- TCOF1 (treacle ribosome biogenesis factor 1)
- TMED5 (transmembrane p24 trafficking protein 5)
- TMEM230 (transmembrane protein 230)
- TMEM8B (transmembrane protein 8B)
- ZZEF1 (zinc finger ZZ-type and EF-hand domain containing 1)

Down-regulated or lower (50):
PDLIM4, ANGPT2, BABAM2, CDK1, SNHG20, GABRR2, ABCC8, PIK3R3, NUP93, CIB2, PRPF4, KLHDC8A, FN1, GPAA1, FMO2, GNG11, UBR7, CBX8, CAPNS1, ADAMTS2, PSMA7, GYPA, AMZ2, ARMH3, ANO2,
BCL6, EID1, OPLAH, MAPK13, CENPC, PTPRF, PRR5, BRCA2, FTSJ1, XBP1, CDV3, EGFR, HNRNPH2, TMEM258, PGM5, HDGFL3, CRYGC, ACTB, HTR5A, ARF4, DAG1, EIF4E, CYP39A1, RNMT, AIMP2

Set: CPC011 A549 6H-pterostilbene-10.0
